Organism: Homo sapiens
Source: Enrichr library LINCS L1000 Chem Pert
Set type: genes differentially expressed after treatment with a drug or compound
Resource: https://clue.io/

Up-regulated or higher (72):
AASS ABCA4 ACVR1 ADA ADH5 AKT1 AP3D1 APC2 ARHGAP19 ARHGAP22 ARHGEF3 ATF4 BIRC2 BRAP CALU CAMTA1 CBFA2T2 CD300A CDC42EP1 CDKN2D CEP164 CEP76 CETN1 COLGALT2 CPD
CRHR1 EIF3M ERAL1 EYA2 FAIM FLJ42627 GADD45B GHR GPC1 GRN GTF2H3 HLF HNRNPA3 IFT122 ISYNA1 ITGB3 JUN KIF5C KIR2DS5 KLHL21 NALF2 NKAPD1 NOP14-AS1 NR2F6 PAX4
PDGFRA PHKA1 PLCE1 PMPCA PNLIPRP2 PPP1R17 PSMB8 PTN RAP1GAP RARB REX1BD RFX5 RPP38 SDHB SLC75A1 ST3GAL6 TANC2 TANK TCP11L1 TLCD3A USP15 XPNPEP2

Down-regulated or lower (29):
- SMNDC1 (survival motor neuron domain containing 1)
- STMN1 (stathmin 1)
- RRP1B (ribosomal RNA processing 1B)
- FHL1 (four and a half LIM domains 1)
- GYS1 (glycogen synthase 1)
- BHLHE40 (basic helix-loop-helix family member e40)
- IL1R1 (interleukin 1 receptor type 1)
- PTMA (prothymosin alpha)
- AKR7A2 (aldo-keto reductase family 7 member A2)
- TRIB3 (tribbles pseudokinase 3)
- HTATSF1 (HIV-1 Tat specific factor 1)
- KRT5 (keratin 5)
- CRB1 (crumbs cell polarity complex component 1)
- BSPRY (B-box and SPRY domain containing)
- AOX1 (aldehyde oxidase 1)
- BTF3P11 (basic transcription factor 3 pseudogene 11)
- KCNMA1 (potassium calcium-activated channel subfamily M alpha 1)
- ZNF329 (zinc finger protein 329)
- IFNA2 (interferon alpha 2)
- IMPG1 (interphotoreceptor matrix proteoglycan 1)
- ARHGAP25 (Rho GTPase activating protein 25)
- DNAJC4 (DnaJ heat shock protein family (Hsp40) member C4)
- AURKA (aurora kinase A)
- ADAMTS2 (ADAM metallopeptidase with thrombospondin type 1 motif 2)
- ITGB5 (integrin subunit beta 5)
- MVB12B (multivesicular body subunit 12B)
- CPNE6 (copine 6)
- AAGAB (alpha and gamma adaptin binding protein)
- NPM1 (nucleophosmin 1)

Gene set: CPC006 HCC515 6H-mst- 312-11.1
